Silenced gene: DUSP16
Species: Homo sapiens
Database: CM4AI KOLF21J CRISPRi Gene Perturbation Atlas, Harmonizome

Up-regulated genes (293):
AMN, EPCIP, SNTG1, CDKL3, KLHL35, ABCB4, PLAC9, LY96, STAB1, PNPLA2, SCGB1A1, NDUFAF7, PTPN14, S1PR3, ERN2, ADH7, CWH43, CELA3A, ADRA2C, PRRT1B, HKDC1, G0S2, TENT5B, H4C12, SPINK2,
MMP12, AQP1, NPPA, TPGS1, CTLA4, GSDMA, PCDHB9, IZUMO4, PDCD4, ZNF620, MINDY4B, GFAP, NTRK1, H4C14, MYOM2, UBE2L5, ATP5PD, ZNF768, H3C12, HMGCL, CRYBA1, AOC3, OR7A10, CCNB3, PSMC3IP,
SMIM43, GLIPR1L2, ACOT12, TMEM217, WBP2NL, SERINC1, SERPINB10, EXO5, PTH, CLCN1, BACH1, STX11, C15orf62, BOLA2, CCR9, SPEF1, TSC1, MS4A15, TUBA3E, KIAA0825, WFDC6, ROBO4, LST1, PLIN5, MMS19,
H3C14, PITX2, WDR87, KL, LOC122526780, DCST1, MYF5, PSME1, RGS16, KCNK3, ADAMTSL2, ODAD1, GNLY, NELL1, TNFSF10, ITPKA, PAGE4, KCNA7, AVP, OR52A5, MMP28, SIM2, BTBD16, WDR72, AGL,
ITGB7, ZNF644, ELF4, VASH2, CFL2, MYMK, RIN3, ADGRE3, PFN4, TF, RPS6KA1, MRPL17, PTGER3, LLPH, LAMB3, POU4F1, OVOL3, CYSLTR1, MORN2, RNF38, EFCAB12, FRK, TOP3B, APOM, CRLF2,
SERPINB6, NGB, LHX2, URGCP, ROR1, LIPJ, SAC3D1, PTMA, AWAT1, MUSK, SLC22A24, C1QBP, CAPN8, INHBB, TLR2, NEK2, CXCL2, CFAP97D2, MUSTN1, PNOC, IQGAP1, BRME1, NOG, BTG4, ANKRD45,
TAS2R5, ESRP1, CALCA, DCHS2, SLC6A12, MON2, MBOAT4, SPINT4, SLC5A1, LRCH4, DAND5, TRIM38, GRN, PHF7, PGA5, MAPK11, OARD1, AKR7L, TM4SF1, KCNF1, DNAAF2, LAPTM5, NEK9, BTN1A1, ZNF30,
AGXT2, RAB3B, UBE2D1, LOC124901449, C11orf87, GDF9, TSTD1, HTRA4, PRSS54, ATP13A1, OR2A7, ADH1A, SYCP2, DNAI3, DDIAS, LRRTM2, TRPA1, CABCOCO1, HEATR1, UQCRC1, POU3F2, GABRA2, C2CD2L, TMEM200A, ADAT2,
OR4N2, NKX3-1, SLC39A8, TMC8, PDCD1LG2, PCDHB6, GGNBP2, SGCG, PCDHGA3, DKK2, CEP89, BDNF, PRR29, WEE2, TXNDC11, ZNF575, PTPRH, DRP2, MB, NPIPB8, ASAH2, CDHR4, RHBDL1, MFAP4, DNAJC5B,
PMP2, PMPCA, CAPN14, OCM, ERVFRD-1, QRFPR, LGALS14, SIAH2, HCRTR1, PIGZ, NADK, GP2, GPAA1, IGSF22, IP6K1, SRGN, ADPRM, MYOCD, PVRIG, OR2AJ1, FES, ZNF574, GRIN1, VNN2, GCKR,
RNF148, CASQ1, COL15A1, SLC6A13, PNMA6E, IFIT1B, PIWIL3, USP47, KCNT1, PKHD1L1, DCC, TCERG1L, CEP295NL, GOLGA8K, TLE6, ZNF556, NDST4, CHRNA6, NKIRAS1, MC5R, SLC52A1, PYROXD1, DLK2, ARL5C, SERPINB5,
ANGPTL3, RNF43, FOXRED2, LILRA6, HRG, NKPD1, PIK3AP1, ETFRF1, SKA2, CNKSR2, NFAM1, PFN2, TMEM106B, ZNF441, DRC12, ZNF132, C7orf57, ALX3
